# LJP006 SKBR3 3H-radicicol-0.04

Organism: Homo sapiens
Source: Enrichr library LINCS L1000 Chem Pert
Set type: genes differentially expressed after treatment with a drug or compound
Resource: https://clue.io/

Up-regulated or higher (24):
ADGRE5 BAG3 CCN1 CCN2 CD55 DDIT4 DNAJA1 DNAJB1 GPM6B HSPA1A HSPA4L HSPA6 HSPA8 HSPB1 HSPD1 HSPH1 IL6ST MTUS1 NR4A1 PSPH STXBP2 TCN1 TGFBI TIMP3

Down-regulated or lower (19):
- LGR5 (leucine rich repeat containing G protein-coupled receptor 5)
- NRN1 (neuritin 1)
- S100A9 (S100 calcium binding protein A9)
- S100A7 (S100 calcium binding protein A7)
- LCN2 (lipocalin 2)
- HILPDA (hypoxia inducible lipid droplet associated)
- HES1 (hes family bHLH transcription factor 1)
- GJA1 (gap junction protein alpha 1)
- JCHAIN (joining chain of multimeric IgA and IgM)
- SLC4A4 (solute carrier family 4 member 4)
- MDK (midkine)
- KCNMA1 (potassium calcium-activated channel subfamily M alpha 1)
- ARHGEF2 (Rho/Rac guanine nucleotide exchange factor 2)
- RNASE1 (ribonuclease A family member 1, pancreatic)
- ERBB2 (erb-b2 receptor tyrosine kinase 2)
- GATA2 (GATA binding protein 2)
- DDX3Y (DEAD-box helicase 3 Y-linked)
- STEAP1 (STEAP family member 1)
- EIF1AY (eukaryotic translation initiation factor 1A Y-linked)
